Gene set: Down-regulated Genes In HdhQ111 Vs WT Mice GSE97101
Species: Mus musculus
Database: Enrichr library HDSigDB Mouse 2021
Study: GSE97101
Set type: gene signatures collected for Huntington's disease research
Resource: https://www.hdinhd.org/

Genes (71):
- C2cd4c (C2 calcium-dependent domain containing 4C)
- Myh7 (myosin, heavy polypeptide 7, cardiac muscle, beta)
- Cnr1 (cannabinoid receptor 1)
- Mafa (MAF bZIP transcription factor A)
- Rgs14 (regulator of G-protein signaling 14)
- Tmprss6 (transmembrane serine protease 6)
- Plk5 (polo like kinase 5)
- Dusp18 (dual specificity phosphatase 18)
- Pde10a (phosphodiesterase 10A)
- Ptpn7 (protein tyrosine phosphatase, non-receptor type 7)
- Gask1b (golgi associated kinase 1B)
- Il2rb (interleukin 2 receptor, beta chain)
- Ppp4r4 (protein phosphatase 4, regulatory subunit 4)
- Chrna4 (cholinergic receptor, nicotinic, alpha polypeptide 4)
- Zfpm1 (zinc finger protein, multitype 1)
- Arpp19 (cAMP-regulated phosphoprotein 19)
- Arpp21 (cyclic AMP-regulated phosphoprotein, 21)
- Vwa7 (von Willebrand factor A domain containing 7)
- Ryr1 (ryanodine receptor 1, skeletal muscle)
- Krt9 (keratin 9)
- Dgat2l6 (diacylglycerol O-acyltransferase 2-like 6)
- Ackr2 (atypical chemokine receptor 2)
- Neto2 (neuropilin (NRP) and tolloid (TLL)-like 2)
- Gpx6 (glutathione peroxidase 6)
- Ier5l (immediate early response 5-like)
- Cntnap3 (contactin associated protein-like 3)
- Penk (preproenkephalin)
- Lrrc10b (leucine rich repeat containing 10B)
- Ankrd35 (ankyrin repeat domain 35)
- Clspn (claspin)
- Epop (elongin BC and polycomb repressive complex 2 associated protein)
- Ddit4l (DNA-damage-inducible transcript 4-like)
- Sec14l3 (SEC14-like lipid binding 3)
- Abi3bp (ABI family member 3 binding protein)
- Crocc (ciliary rootlet coiled-coil, rootletin)
- Ptch2 (patched 2)
- Cpne9 (copine family member IX)
- C4b (complement C4B)
- Ccdc88b (coiled-coil domain containing 88B)
- Rps6ka4 (ribosomal protein S6 kinase A4)
- Coch (cochlin)
- Rbp4 (retinol binding protein 4, plasma)
- Pde1b (phosphodiesterase 1B, Ca2+-calmodulin dependent)
- Slc4a11 (solute carrier family 4, sodium bicarbonate transporter-like, member 11)
- Wnt4 (WNT family member 4)
- Fbxl16 (F-box and leucine-rich repeat protein 16)
- Rasgrp2 (RAS, guanyl releasing protein 2)
- Adcy5 (adenylate cyclase 5)
- Gpr6 (G protein-coupled receptor 6)
- Mas1 (MAS1 proto-oncogene, G protein-coupled receptor)
- Ddn (dendrin)
- Hipk4 (homeodomain interacting protein kinase 4)
- Myo5c (myosin VC)
- S100a10 (S100 calcium binding protein A10 (calpactin))
- Traip (TRAF-interacting protein)
- Odf4 (outer dense fiber of sperm tails 4)
- Gabrd (gamma-aminobutyric acid (GABA) A receptor, subunit delta)
- Adora2a (adenosine A2a receptor)
- Rasl10a (RAS-like, family 10, member A)
- Fgf3 (fibroblast growth factor 3)
- Stc1 (stanniocalcin 1)
- Zbtb18 (zinc finger and BTB domain containing 18)
- Pradc1 (protease-associated domain containing 1)
- Gsg1l (GSG1-like)
- Inpp5j (inositol polyphosphate 5-phosphatase J)
- Cd4 (CD4 antigen)
- Wnt8b (WNT family member 8B)
- Kcnh4 (potassium voltage-gated channel, subfamily H (eag-related), member 4)
- Scn4b (sodium channel, type IV, beta)
- Hrk (harakiri, BCL2 interacting protein (contains only BH3 domain))
- Myh7b (myosin, heavy chain 7B, cardiac muscle, beta)
